MYO5C
Homo sapiens, Harmonizome dataset CM4AI KOLF21J CRISPRi Gene Perturbation Atlas

myosin VC.  (NCBI Entrez Gene Database, 55930)

Set type: gene perturbation
Association: gene-gene perturbation associations by differential expression of gene A following perturbation of gene B
Measurement: gene expression by RNA-seq

Increased expression (281):
KCNJ11, GLIS1, PEAR1, A1CF, ARGFX, IFIH1, TRPM2, OSTN, FBXO43, PGF, STMND1, TAL2, GPR83, ABTB1, VWA3A, GABRA1, FNDC7, PLCD4, PCDHB11, ATP5MGL, PCDHA1, OR52A5, CRYGB, C16orf54, SLC6A4,
CAMK1G, LURAP1L, GPRASP1, MAP3K4-AS1, NECAB2, PRB2, PI15, PDE7B, HEATR9, SPINK4, PLIN1, BTK, ADTRP, TAS2R19, SLC25A41, TMEM191C, AADACL4, A4GALT, KCNJ9, PTH2, SIGLEC9, PRSS36, CIMIP2B, COL15A1, MMP20,
MMP28, ATOH1, CORO6, GSTT2, RNF39, LOC105378220, OCSTAMP, MOGAT2, XCL2, GYPB, PECAM1, HAS1, BAAT, NOTUM, GUCY2D, GMFG, LCN12, UBA7, TNFSF9, THSD8, TMOD4, PCDHGA9, ST6GALNAC1, GPR35, TRPC7,
OTUD4, ELOVL3, POM121L2, ABCC11, DOK2, MYL10, PCP4L1, GNGT2, H1-6, DUSP13B, CIMAP1D, LOC124904411, H4C14, H3C3, FREY1, DUSP29, MPIG6B, C1QTNF12, GRAMD2A, TTLL13, NIBAN3, SELL, SYT15, AMBP, TNFRSF19,
TNFRSF18, NXPE1, VIT, CFAP99, OR1F1, RAB41, ERAS, SLC22A14, KLHL35, GJA9, FAM43B, CCR6, PCDHGC4, WNT9B, PNPLA7, PLB1, CLDN23, SLC12A3, LSP1, FAM186A, APOBEC4, UBXN1, C3orf80, DSG1, JOSD2,
FAM9B, GRIA3, DPRX, METRN, RTBDN, SLC52A1, LAIR1, SLC11A1, SLC6A12, SH2D4B, APOC3, MAMLD1, IRGM, HHLA2, C11orf96, HSD17B13, PHOSPHO1, IL13RA2, A3GALT2, ZNF132, SMKR1, RNF112, EDN3, DNAH12, OPRK1,
ZNF541, CSTA, MUC17, NRIP2, PCDH12, HMGB4, LRRC25, ALDH3A1, EFCC1, NKX6-2, GPR142, MEIS2, HPGDS, GBX2, MZB1, CFD, TCAP, PSG5, CTSS, GRIN3B, ZCCHC12, KLK4, PTPN22, CTXN2, ITGA11,
OCM, ANKRD53, SPHKAP, PRSS38, PRH2, CHST5, TSPAN10, SLITRK3, PROM2, DHRS7B, ANKRD33, WAS, TRPM5, ASAH2, ZNF534, CYP2C19, OR6B1, CLPSL1, NRGN, FOXP3, CHRDL2, APOL3, CHAD, NATD1, NRN1L,
PRSS53, FCN3, SLC10A6, FOSB, LY6G5C, FGF8, FGF9, PRSS57, HTR4, CCDC83, NXF3, TRPM1, SERPINC1, RNASE1, CD86, COQ10B, SLC24A5, L3HYPDH, SMC4, TRMT6, WDR3, DHX36, L3MBTL2, MAMSTR, NOL4L,
CAPN6, DOK3, PRSS50, AAMP, TMEM129, SPRED3, GPAA1, EIF4A2, TSPAN5, MIIP, PCED1A, PPP2R2C, DNPEP, ASB14, LRRC36, TNPO2, GSS, FANCI, GALNT17, DUSP7, BORCS5, AXIN2, MGAT3, CD247, SNRPD2,
ATXN7L3, RTL8A, GINS2, CDK14, SLCO4C1, CLDN4, COL4A1, KCTD13, MGST1, FAAH2, NAGLU, RGL2, TLE3, SLC16A4, MED12, EIF3F, SCO1, ID3, PRKCH, ANO6, GRIA1, GNPDA2, VPS28, COMMD7, EIF4G3,
PRRT2, CMTM6, GYG1, SPMIP8, NCAPD2, FBXW5

Decreased expression (123):
- ART5 (ADP-ribosyltransferase 5)
- IL1RAPL1 (interleukin 1 receptor accessory protein like 1)
- IPCEF1 (interaction protein for cytohesin exchange factors 1)
- RGN (regucalcin)
- MYO5C (myosin VC)
- CACNB3 (calcium voltage-gated channel auxiliary subunit beta 3)
- SLC46A1 (solute carrier family 46 member 1)
- PPP1R42 (protein phosphatase 1 regulatory subunit 42)
- FRMD4B (FERM domain containing 4B)
- PLD5 (phospholipase D family member 5)
- RGS14 (regulator of G protein signaling 14)
- NCDN (neurochondrin)
- APBA3 (amyloid beta precursor protein binding family A member 3)
- TMSB15A (thymosin beta 15A)
- ATAD2 (ATPase family AAA domain containing 2)
- ZNF18 (zinc finger protein 18)
- TBL1XR1 (TBL1X/Y related 1)
- RFX8 (regulatory factor X8)
- FBXL14 (F-box and leucine rich repeat protein 14)
- C10orf88 (chromosome 10 open reading frame 88)
- SH3KBP1 (SH3 domain containing kinase binding protein 1)
- KCNJ14 (potassium inwardly rectifying channel subfamily J member 14)
- OBI1 (ORC ubiquitin ligase 1)
- KANK4 (KN motif and ankyrin repeat domains 4)
- RASSF6 (Ras association domain family member 6)
- SNX9 (sorting nexin 9)
- PCDHGB6 (protocadherin gamma subfamily B, 6)
- CFAP276 (cilia and flagella associated protein 276)
- ST8SIA4 (ST8 alpha-N-acetyl-neuraminide alpha-2,8-sialyltransferase 4)
- TUBD1 (tubulin delta 1)
- GRHL3 (grainyhead like transcription factor 3)
- WNT5A (Wnt family member 5A)
- FES (FES proto-oncogene, tyrosine kinase)
- KIF12 (kinesin family member 12)
- CD200R1L (CD200 receptor 1 like)
- TMEM121 (transmembrane protein 121)
- SLC14A2 (solute carrier family 14 member 2)
- SHROOM1 (shroom family member 1)
- KDM6B (lysine demethylase 6B)
- ZNF524 (zinc finger protein 524)
- EPHA5 (EPH receptor A5)
- OCA2 (OCA2 melanosomal transmembrane protein)
- DNAAF8 (dynein axonemal assembly factor 8)
- LIPT2-AS1 (LIPT2 antisense RNA 1)
- LOC107985101 (uncharacterized LOC107985101)
- MRAP (melanocortin 2 receptor accessory protein)
- NGEF (neuronal guanine nucleotide exchange factor)
- LTC4S (leukotriene C4 synthase)
- PIH1D2 (PIH1 domain containing 2)
- PRSS3 (serine protease 3)
- CATSPERD (catsper channel auxiliary subunit delta)
- LRRC26 (leucine rich repeat containing 26)
- HID1 (HID1 domain containing)
- CDKL4 (cyclin dependent kinase like 4)
- TNNI3K (TNNI3 interacting kinase)
- ATP6V1G2 (ATPase H+ transporting V1 subunit G2)
- FAM13A (family with sequence similarity 13 member A)
- TCEANC (transcription elongation factor A N-terminal and central domain containing)
- ACSF2 (acyl-CoA synthetase family member 2)
- TENM1 (teneurin transmembrane protein 1)
- EPAS1 (endothelial PAS domain protein 1)
- WDR91 (WD repeat domain 91)
- DNAJA3 (DnaJ heat shock protein family (Hsp40) member A3)
- ZNF677 (zinc finger protein 677)
- ZNF628 (zinc finger protein 628)
- FMNL1 (formin like 1)
- HAAO (3-hydroxyanthranilate 3,4-dioxygenase)
- NICN1 (nicolin 1, tubulin polyglutamylase complex subunit)
- DCAF10 (DDB1 and CUL4 associated factor 10)
- CLCN7 (Cl-/H+ antiporter 7)
- NRSN2 (neurensin 2)
- TEN1 (TEN1 subunit of CST complex)
- C1RL (complement C1r subcomponent like)
- RHOT2 (ras homolog family member T2)
- TMEM134 (transmembrane protein 134)
- SYT17 (synaptotagmin 17)
- ZNF853 (zinc finger protein 853)
- FOXL2NB (FOXL2 neighbor)
- F13A1 (coagulation factor XIII A chain)
- SLC35F3 (solute carrier family 35 member F3)
- SPCS3 (signal peptidase complex subunit 3)
- ZNF280B (zinc finger protein 280B)
- STAMBPL1 (STAM binding protein like 1)
- IER3 (immediate early response 3)
- ZNF773 (zinc finger protein 773)
- PURB (purine rich element binding protein B)
- DDX41 (DEAD-box helicase 41)
- PEF1 (penta-EF-hand domain containing 1)
- ATP5MC2 (ATP synthase membrane subunit c locus 2)
- ABCF3 (ATP binding cassette subfamily F member 3)
- MSRA (methionine sulfoxide reductase A)
- NUP93 (nucleoporin 93)
- FRA10AC1 (FRA10A associated CGG repeat 1)
- HTR2B (5-hydroxytryptamine receptor 2B)
- MBD6 (methyl-CpG binding domain protein 6)
- ATP8B3 (ATPase phospholipid transporting 8B3)
- CNKSR3 (CNKSR family member 3)
- FZD3 (frizzled class receptor 3)
- SERP2 (stress associated endoplasmic reticulum protein family member 2)
- BAIAP2L2 (BAR/IMD domain containing adaptor protein 2 like 2)
- ZNF296 (zinc finger protein 296)
- AFAP1L2 (actin filament associated protein 1 like 2)
- KCNH5 (potassium voltage-gated channel subfamily H member 5)
- AMBRA1 (autophagy and beclin 1 regulator 1)
- CHD1 (chromodomain helicase DNA binding protein 1)
- ARID3B (AT-rich interaction domain 3B)
- IRF2BP2 (interferon regulatory factor 2 binding protein 2)
- DMAP1 (DNA methyltransferase 1 associated protein 1)
- BLTP2 (bridge-like lipid transfer protein family member 2)
- ALG1 (ALG1 chitobiosyldiphosphodolichol beta-mannosyltransferase)
- ASTE1 (asteroid structure-specific endonuclease 1)
- ABL2 (ABL proto-oncogene 2, non-receptor tyrosine kinase)
- SKAP1 (src kinase associated phosphoprotein 1)
- ENDOD1 (endonuclease domain containing 1)
- MAP3K1 (mitogen-activated protein kinase kinase kinase 1)
- VMAC (vimentin type intermediate filament associated coiled-coil protein)
- ZNF839 (zinc finger protein 839)
- ATP13A2 (ATPase cation transporting 13A2)
- ARK2C (arkadia (RNF111) C-terminal like ring finger ubiquitin ligase 2C)
- PIK3R2 (phosphoinositide-3-kinase regulatory subunit 2)
- ZC3H4 (zinc finger CCCH-type containing 4)
- PPP1R21 (protein phosphatase 1 regulatory subunit 21)
- ZNF627 (zinc finger protein 627)
